# Thioguanine-12 mg/kg in Corn Oil-Rat-Spleen-0.25d

Organism: Rattus norvegicus
Source: Enrichr library DrugMatrix
Set type: genes differentially expressed in rat or human cells and tissues after a compound
Resource: https://ntp.niehs.nih.gov/drugmatrix/

Up-regulated or higher (285):
LOC120101643, Mgp, Nrep, Cd74, Uhrf2, Psmb3, Snn, Cnn2, Pilrb2l2, Akr1a1, Itgb2, Btf3, Tcof1, Pnrc1, Clic5, Eef1b2, Selenop, Rapgef5, Glul, Ccnt2, Snrpel1, C1qb, Hspa8, Msl2, Tagln2,
Rps5, Selenow, Cp, Lat, Txnip, Fcna, Chd3, Srsf5, Gstt3, Tmed9, Dnase1l3, Ptprj, Rpl10a, Lcp2, Cd37, Ltbp4, Fkbp5, Macroh2a1, Maf, Stat2, Rpl29, Clic2, Ece1, Pmp22, Lmbrd1,
Eif3g, Mgmt, Arhgdib, Gda, Cnp, Col6a3, Rab4b, Eln, Tsc22d1, Ccl6, Rpl39, Mycbp2, Use1, Ptpn6, Cdc42, Rab29, Npm1, Bst1, Tcf7, Fcmr, Dennd4b, Cebpd, Rps10, Igfbp3, Abhd8,
Apoe, Abcc1, Psma6, Il16, Ankrd10, Sult1a1, Rps15, Ctss, Lsp1, Fabp4, Flna, Rpl12, Rilpl2, Arhgap45, C17h6orf62-ps1, Rpl21, Zfp36l1, Sptbn1, Kank1, Arl5c, Npc2, Stat3, Rnaset2, Pnpla2, Tns1,
Wbp1l, Snx2, Prr13, Slco2b1, Ifngr1, Pip4k2a, Helz2, Zfp36l2, Gpr21, RT1-DMa, Cr1l, Cd53, Rassf5, Stk10, Prkd2, Hnrnpm, Pkn1, Gnb1, Cblb, Rfc1, Prph, Hnrnpk, Mfge8, Fbln5, Vim,
Ybx3, Arhgef3, Adgre5, Hnrnpa1, Cert1, Irf2bpl, Jak3, Pgam1, Rab21, Il18, Ly86, Traf3ip3, Cxcl12, Snx5, Zcchc7, Adamtsl2, Tmem204, Myh9, Notch2, Clta, Rpl35a, Prkd3, Rere, Unc93b1, Lrp1,
Eif3h, Larp4b, Ptpn18, Nisch, Lamp1, LOC498277, Erp29, Nsa2, Ccl5, Arhgef18, Ptcd3, Pan3, Rack1, Tsc22d3, Rhog, Tagln, Rpl10, Ostf1, Entrep3, Gle1, Cox7a2l, Septin9, Zeb1, Ppp3ca, Il2rg,
Tyrobp, Atp6v1c1, Tnip1, Med1, Etnk1, Camk2g, Serp1, Tln1, LOC685020, RT1-DMb, Cbfb, Arap1, Ttyh3, Alox15, Ptprc, Cdk11bl1, Rpl32, Usp3, Ubl3, Dyrk2, Zup1, Nop53, Jtb, Irf7, Stk38,
Sub1, Pitpnm1, Pttg1ip, Plec, Mgat3, Acp5, Wipf1, Gpnmb, Sesn1, Psme1, Adamtsl4, Tspan3, Ypel3, Zfand6, Cfl1, Pnp, C1qa, Gpsm3, Sparc, Rnf10, RT1-Da, Rpl23, Shisa5, Col18a1, Ptp4a3,
Plcg1, Icam2, Rsad2, Eef1g, Rab24, LOC641523, Laptm5, Pik3cd, Shank3, Rps8, Asic3, Spop, Vcam1, Hck, C1qc, Kcna2, Akap17a, Lcp1, Tpt1, LOC100910973, Tbce, Scn7a, Fmnl1, Son, Rbm39,
Lrg1, Mmp2, Limd2, Abi3bp, Fth1, Fgl2, Cdv3l1, Rps6, Dab2ip, Gstp1, Sdcbp, Mxd4, Cd63, Map4k2, Ets1, Thada, Aldh3a2, Serping1, Gmfg, Gpx3, Cotl1, Rpsa, Acta2, Git2, Septin1,
LOC286991, Agrn, Pts, Rasa3, Sypl1, Plac8, Hmox1, Dnpep, Ppp1r18, Rps3a

Down-regulated or lower (315):
Abcb10, Abcb6, Abi1, Abtb2, Acyp1, Akap4, Alad, Alas2, Alpk3, Als2cl, Anp32e, Apeh, Araf, Arf5, Arhgap11a, Asns, Asxl1, Atad2, Atosb, Atp1b3, Atp5mc1, Atp5mc3, Atp5mf, Atp5pb, Atp5po,
Aurkb, B3gnt7, Baat, Banf1, Bcas2, Bckdk, Bola3, Bzw1, C1qbp, C9h2orf69, Ca2, Capn15, Carhsp1, Cbx5, Ccna2, Ccng1, Cd48, Cdc45, Cdca4, Cdca8, Cdk1, Cdkn2c, Cdr2, Ceacam9, Cenpe,
Cenpt, Ciao2a, Ckap5, Cks2, Cmpk1, Copb2, Coq3, Cox5a, Cox7b, Cpeb4, Ctbp1, Cyb5a, Cycs, Dapk1, Dctpp1, Dek, Dhrs1, Dhrs11, Dlgap5, Dnajc9, Dnd1, Dohh, Dpf1, Dpm2, Dstn,
Dusp2, Dut, Dynll1, Echdc2, Eef1e1, Eif2s2, Eif4a1, Eif4e2, Emb, Emc6, Esd, Espl1, Exoc3l4, Exosc7, Fam111a, Fam117a, Fam174a, Fam89b, Fancd2, Fech, Fen1, Fn3k, Gadd45a, Gapvd1, Gata1,
Ghdc, Gins1, Gldc, Glod5, Gpha2, Grpel1, Guk1, Gypc, H2ax, Hacd2, Haus4, Hemgn, Hipk1, Hk1, Hmbs, Hmgb2, Hmgn1, Hnrnpf, Hprt1, Hrg, Ifrd2, Ikzf5, Incenp, Iqgap3, Isca1,
Jkamp, Kcnn4, Kel, Kgd4, Khk, Kif15, Kifc1, Lage3, Ldhal1, Lgals3bp, Lig1, LOC120102456, LOC366772, Lrba, Lyz2, Mbd3, Mcm4, Mcm5, Mdc1, Mdh2, Memo1, Micos10, Minpp1, Mki67, Mmp14,
Mob2, Mpst, Mrpl14, Mrpl18, Mrpl53, Mrps12, Mrps5, Mrps7, Mtch2, Mthfd2, Mtus1, Muc17, Mybl2, Mylk2, Ncapd2, Ndel1, Ndufa5, Ndufb11, Ndufb8, Ndufs7, Nedd4l, Neu2, Nfe2, Nipsnap3a, Nlgn2,
Nmnat3, Nptxr, Nudt21, Nudt4, Nup210, Nup35, Nxt1, Or7a38e, Orc6, Pacc1, Papss1, Pcbp1, Pck2, Pcna, Pdcd6ip, Pecr, Perp, Pgap6, Phospho1, Pip5k1b, Pkd2, Pld2, Pola2, Pole, Pole4,
Popdc2, Ppa1, Ppm1a, Ppp1r9b, Ppp4r3a, Prdx1, Prdx2, Prdx4, Prf1, Prkar2a, Prpsap2, Psma1, Psmb7, Psmc2, Psmd11, Psmd3, Psmg1, Ptpa, Pycr2, Racgap1, Rad23b, Rai14, Ran, Rbm3, Rec114,
Rexo2, Rfc2, Rfc3, RGD1563521, RGD1564906, RGD1565157, Rgr, Rmnd5a, Rnf139, Rnf5, Rnpep, Rnps1, Rpl6, Rps17, Rps19, Rrm1, Rrp7a, S100a4, S100a9, Sars1, Scn4a, Sdf2l1, Sdhd, Sec22b, Selenof,
Septin5, Serpini2, Setd1a, Shmt2, Skic8, Slc16a1, Slc25a21, Slc4a1, Slc7a7, Smc3, Smco4, Smox, Snrnp27, Snrpa, Snrpb, Snx3, Sod1, Spc24, Srd5a3, Ssna1, Ssr2, Stmn1, Stmp1, Stradb, Swi5,
Tacr1, Taldo1, Tardbp, Tceal8, Tcf19, Tfrc, Thpol1, Timm21, Tjap1, Tln2, Tmcc2, Tmem14c, Tmem176a, Tmem256, Tmem41a, Tnf, Top1, Trappc1, Trir, Tspan8, Tuba1b, Tubb4b, Tubb5, Txn1, Tyms,
Uba2, Ubl4a, Urah, Urod, Usp18, Usp2, Usp7, Vamp4, Vdac3, Vipr1, Vps51, Wscd1, Xpo7, Ypel4, Zfyve21
